Set: Arhgap5 KD mouse GSE53388 sample 2314
Species: Mus musculus
Database: Enrichr library Gene Perturbations from GEO
Study: GSE53388
Set type: genes differentially expressed after knockdown, knockout, mutation or overexpression of the named gene
Resource: http://www.ncbi.nlm.nih.gov/geo/

Up-regulated or higher (227):
1700003G18Rik, 1700049E17Rik2, 1700091H14Rik, 2010004M13Rik, 2410022M11Rik, 2610027H17Rik, 2900017F05Rik, 2900027M19Rik, 2900052L18Rik, 2900072G11Rik, 3100003M19Rik, 4632433K11Rik, 4930573O21Rik, 4932435O22Rik, 4933404K08Rik, 4933438K21Rik, 5330426L24Rik, 5330439K02Rik, 5430414B19Rik, 5730403I07Rik, 5830409B07Rik, 5830458C19Rik, 6030407O03Rik, 6430598H11Rik, 9030425L15Rik,
9430014F16Rik, 9430040K09Rik, 9430047L24Rik, 9430053O09Rik, 9430065F17Rik, 9430081I23Rik, a, A230059L01Rik, AA408456, Abca4, Adam26a, Adam34, Adamts19, Aldh5a1, Anxa3, Arrdc3, Arsi, As3mt, Astx5, Atp2b4, AU014876, AU021977, AU022138, AU045094, B230117O15Rik,
Bank1, BC068157, Bhlhe40, Blk, C030026M15Rik, C77905, C78024, C78452, C78651, C78891, C79240, C79743, C80171, C80256, C80993, Capn11, Cd38, Cdh1, Cenpv, Cep170b, Cercam, Chgb, Chrne, Churc1, Clcnkb,
Cphx1, Creb5, Ctse, Cyp2d26, D030007L05Rik, D17Ertd191e, D3Ertd162e, D4Ertd103e, D4Ertd669e, D630033A02Rik, D630038D15Rik, D8Ertd67e, Dapk2, Ddx3y, Dhrs3, Dynlt5, E330037M01Rik, E430022K19Rik, Eif2s3y, Entpd1, F2r, Fam120aos, Fasl, Fat2, Fcgr2b,
Foxq1, Gask1b, Glrx, Gm10482, Gm19521, Gm20747, Gm20777, Gm4632, Gm7788, GM7844, Gpc1, Gpr17, H2-Q10, H2ac19, H4c3, H4c8, Hbegf, Hey2, Higd1c, Hk2, Hnrnpa0, Hoxb1, Hoxc8, Il1r1, Irx5,
Itpripl2, Kcnj8, Kcp, Kdm5d, Klra18, Klra3, Klra5, Klra8, Klrc1, Klrc2, Lgalsl, Lilrb4a, LOC100040377, LOC100040645, LOC100504796, LOC106740, LOC552876, Lrrk1, Ly75, Lysmd2, Meioc, Mical2, Mir99ahg, Mpdu1, Pfn2,
Mreg, N4bp2l2, Ncam2, Nol10, Npc1l1, Nts, Obox3, Or4c3d, Orly, P2rx5, P2ry14, Paqr3, Pdk4, Peg10, Pex12, Pik3ap1, Piwil1, Pla2g2a, Pltp, Polq, Ppp1r14c, Prl2c3, Prl7b1, Prom1, Psg28,
Psma1, Ptgdr2, Ptprv, Pxdc1, Ramp3, Rap1gap2, Rbm8a, Rnd1, Rnf39, S100a14, S1pr5, Serpina3g, Slc15a1, Slc39a1, Slco1a6, Slitrk5, Smim3, Smpdl3b, Snhg3, Soat2, Speer1h, Speer4a2, Speer8-ps1, Sstr2, Stx11,
Tex12, Themis2, Tmem176a, Trav12d-3, Trav13-5, Treml1, Tshb, Uba1y, Uqcrb, Utp18, Uty, Vamp2, Wdr95, Wfikkn2, Yes1, Zeb1os1, Zfp268, Zfp280c, Zfp518a, Zfp748, Zfp781b, Zfp784, Zfp868, Zfp959, Zfp97,
Zfy2, Zim3

Down-regulated or lower (373):
1500002I01Rik 1600023N17Rik 1700066D14Rik 2010003K10Rik 2010106E10Rik 2410087M07Rik 2610028D06Rik 2900054C01Rik 4833423F13Rik 4930405G09Rik 4932442E05Rik 6030422H21Rik 6430500C12Rik 6430501K19Rik 9530006C21Rik 9630017O17 9630019E01Rik A230058F20Rik A530088E08Rik A730089K16Rik A930002I21Rik A930026I22Rik Abcg2 Acoxl Acyp2
Adam8 Ahsp AI596198 Alas2 Aldh1a1 Alg6 Ampd1 Ampd3 Angptl7 Ankle1 Apol11b Aqp1 Armcx1 Asb9 Aspm AU015148 AU018740 Aurkb B3gnt9 B930042K01Rik BB163080 BC016548 BC022960 BC035044 Bcam
Birc5 Blvrb Bmp2 Brip1 Btbd35f5 Btg2 Bub1 Bub1b C030013C21Rik C030018P15Rik C78115 C80283 Ca1 Caprin2 Ccdc112 Ccdc25 Ccdc51 Ccna2 Ccnb2 Cd163 Cd200 Cd226 Cd24a Cd74 Cd81
Cd83 Cdc25c Cdc6 Cdca8 Cdk1 Cdkn3 Cenpe Cenpf Cenph Cenpi Cenpn Cep55 Ces2g Cfap300 Cfap47 Chst15 Ckap2l Cklf Cldn13 Clhc1 Clspn Cpm Creb3l2 Cxcl10 Cxcl2
Cxxc5 Cylc1 Cyp2c68 D13Ertd212e D15Ertd509e D15Ertd55e D1Ertd75e D3Ertd258e D3Wsu167e D4Ertd179e D7Ertd558e D8Ertd54e Dcbld2 Dcun1d3 Decr2 Dlg3 Dmrt1 Dnaaf19 Dnajb8 Dntt Dubr Dxz4 Dync2li1 E2f7 E2f8
Egr2 Ehbp1 Lbp Ephx1 Eps8l1 Ermap Esco2 Esm1 Espl1 Exo1 F630007L15Rik Fam229b Fam78a Fcer1g Fhit Fkbp4 Gad1os Gan Garin4 Gata1 Rgs16 Gfi1b Gldc Gm10034 Gm15708
GM19831 GM19888 Gm4787 GM5085 Gm568 Gm9648 Gpc4 Gpr34 Gpsm2 Gstm5 Gypa Gzma Gzmb Gzmc H2-Aa H2al1e Havcr2 Hba-a2 Hbb-b1 Hebp1 Hemgn Hmmr Hpn Hsd17b1 Hspb1
Id1 Ifit1 Ifitm1 Ifitm2 Ifitm3 Ifng Ifngr2 Igfbp4 Igha Ighg Ighg1 Ighg2b Ighm Igkv1-117 Igkv12-46 Igkv15-103 Igkv5-39 Igkv6-14 Igkv6-15 Igkv6-23 Igkv6-25 Igkv8-30 Igkv9-120 Iglc2 Iglc3
Iglv1 Il3ra Insyn2b Irgm2 Isg15 Itih5 Izumo1r Jchain Kel Kif11 Kif20a Kif4 Klf1 Klrb1c Knl1 Kntc1 L2hgdh Lad1 Lats2 Lgals3 Lif Lman1l Lman2l Lmo2 LOC100504837
LOC100505026 LOC433053 LOC548102 Lrrc20 Lrrc75aos2 Magea3 Maged1 Mansc1 Marchf8 Mcm10 Mdrl Mela Melk Metrnl Mki67 Mgat1 Mt1 Mt2 Mx2 Myl10 Nanog Ncapg Ncapg2 Ncaph Nceh1
Ndc80 Neb Neil3 Nemp1 Neurl1b Nfe2 Nlrx1 Nqo1 Nrn1 Nuf2 Nusap1 Oasl1 Omd Paqr9 Pard6b Pbk Pclaf Pdlim4 Pgghg Phlda3 Pimreg Pisd-ps1 Pak1 Plaur Plekha6
Plk1 Pmch Pole Ppic Ppm1e Prc1 Proca1 Prr11 Pspn Psrc1 Ptcra Ptgdr Pxmp2 Rab27a Rab33a Rad51ap1 Rad54b Rbm12b1 Rbm20 Rbpms2 Reep6 Renbp Rhd Rnpep Rrm2
Rtl6 S100a8 S100a9 S100g Samt4 Selenbp1 Serpine2 Sgo1 Shcbp1 Shisa2 Ska1 Slc35c1 Slc35d3 Slc38a5 Slc40a1 Slc43a3 Slc4a1 Slc7a3 Slfn4 Slpi Snx33 Spag1 Spag5 Spc24 Spmip4
St3gal1 St3gal5 St6gal1 St6galnac3 Syne3 Tbc1d19 Tbc1d30 Tdrkh Tex55 Them4 Tiaf2 Tk1 Tmem14a Tmprss5 Tnf Tnfaip2 Tnfaip8 Tnfrsf21 Tnfsf8 Tpx2 Trat1 Trav12n-2 Trip13 Trnp1 Tsix
Tspan33 Tsx Ttk Tyrobp Ube2c Ube2t Uhrf1 Unc5a Vezt Xist Xkrx Xlr3b Xlr4c Rad51 Zcchc12 Zfp160 Zfp407 Zfp599 Zfp626 Zfp658 Zfp760 Zfp994 Zwilch
